Gene list: Up-regulated Genes In Striatum From The 75 Wk MJD84.2 Mice GSE107958
Species: Homo sapiens
Database: Enrichr library HDSigDB Human 2021
Study: GSE107958
Set type: gene signatures collected for Huntington's disease research
Resource: https://www.hdinhd.org/

Genes (53):
- ACY3 (aminoacylase 3)
- BMP4 (bone morphogenetic protein 4)
- CHDH (choline dehydrogenase)
- CLDN14 (claudin 14)
- DCT (dopachrome tautomerase)
- DMRTA1 (DMRT like family A1)
- ENPP6 (ectonucleotide pyrophosphatase/phosphodiesterase 6)
- ESM1 (endothelial cell specific molecule 1)
- EYA4 (EYA transcriptional coactivator and phosphatase 4)
- FGFR4 (fibroblast growth factor receptor 4)
- GUCY2F (guanylate cyclase 2F, retinal)
- H2BC10 (H2B clustered histone 10)
- H2BC21 (H2B clustered histone 21)
- H2BC4 (H2B clustered histone 4)
- H2BC5 (H2B clustered histone 5)
- H2BC6 (H2B clustered histone 6)
- H2BC7 (H2B clustered histone 7)
- H2BC8 (H2B clustered histone 8)
- H4C1 (H4 clustered histone 1)
- H4C11 (H4 clustered histone 11)
- H4C12 (H4 clustered histone 12)
- H4C13 (H4 clustered histone 13)
- H4C14 (H4 clustered histone 14)
- H4C15 (H4 clustered histone 15)
- H4C16 (H4 histone 16)
- H4C2 (H4 clustered histone 2)
- H4C3 (H4 clustered histone 3)
- H4C4 (H4 clustered histone 4)
- H4C5 (H4 clustered histone 5)
- H4C6 (H4 clustered histone 6)
- H4C8 (H4 clustered histone 8)
- H4C9 (H4 clustered histone 9)
- HTR2A (5-hydroxytryptamine receptor 2A)
- IRAK3 (interleukin 1 receptor associated kinase 3)
- LAD1 (ladinin 1)
- MATN1 (matrilin 1)
- MCEMP1 (mast cell expressed membrane protein 1)
- NR1I3 (nuclear receptor subfamily 1 group I member 3)
- NT5E (5'-nucleotidase ecto)
- PPL (periplakin)
- PROB1 (proline rich basic protein 1)
- PRX (periaxin)
- RAG1 (recombination activating 1)
- RGSL1 (regulator of G protein signaling like 1)
- SACK1B (scaffolding CK1 anchoring protein B)
- SGCZ (sarcoglycan zeta)
- SLC45A3 (solute carrier family 45 member 3)
- SLC67A1 (solute carrier family 67 member 1)
- STRIP2 (striatin interacting protein 2)
- TMC3 (transmembrane channel like 3)
- TNFRSF13C (TNF receptor superfamily member 13C)
- ZAR1L (zygote arrest 1 like)
- ZNF488 (zinc finger protein 488)
